Gene set: CPC004 HCC515 24H-cycloheximide-10.0
Species: Homo sapiens
Database: Enrichr library LINCS L1000 Chem Pert
Set type: genes differentially expressed after treatment with a drug or compound
Resource: https://clue.io/

Up-regulated or higher (162):
AASS, ABCA5, ABCF2, ACOX1, ADCYAP1, AIRIM, AKT3, ALDH1L1, AMDHD2, ANGPTL2, ANP32A, ANXA2P1, ANXA2P2, AP1S1, AP2S1, APBB1, APLNR, APLP1, APMAP, APOBEC3A, APOE, APOF, ARHGAP28, ARHGEF3, ASIC2,
ATF4, ATP6V0E1, ATRX, ATXN2L, B4GALNT1, BAG4, BAHCC1, BAP1, BIN1, C11orf71, C1orf116, C1orf54, CA14, CASP6, CCDC59, CCDC6, CCND2, CD58, CD8B, CDC14B, CDK13, CDKN2A, CEBPD, CENPS, CEP104,
CFH, CHD8, CHI3L1, CLSPN, CNMD, COLEC12, COLQ, COPZ1, CRHR2, CSTF2T, CTTN, CXCR5, CYP1A2, DAG1, DCAF6, DDB1, DLGAP2, DNAJC22, DPM2, DPT, DUSP3, EI24, EIF2S1, EN2, ENPP1,
FAM174C, FBLN1, FGF5, FGF6, FRY, GABRB2, GABRB3, GART, GEMIN4, GP9, H2AC11, H2BC4, HERC6, HLA-DRA, HLF, HMBS, HNF4G, HNRNPA3, HOMER2, HS2ST1, HUNK, HUS1, IGFBP1, IGFBP2, IMPDH1,
INKA2, IPO4, JPT2, KIF5C, KLHDC8A, MAMLD1, MAP4K5, MCF2L, MPC2, MTMR3, NFATC4, NPAS2, NPRL3, NQO2, NR1H2, NUBP2, ODAD2, ODR4, OMG, PAK1, PCK2, PDIA6, PGM5, PIGB, PKP3,
PLXNB2, PNP, PPIL2, PPP1R14B, PPP2R5C, PPP6R1, PRCP, PRDM2, PREPL, PRKG1, PTMA, PYGL, RAB3GAP2, RAD50, RFX1, RNASEH2A, RPS6KA1, SH3BP5, SKP1, SNHG32, SZRD1, TAF1A, TAF6, TBC1D1, TBC1D31,
TCF12, TCF3, TMEM230, TNPO2, TPSB2, TRIM13, TSC22D3, UBQLN2, UTP14A, VAPB, ZNF813, ZNF816

Down-regulated or lower (180):
MELK, PNLIPRP2, CCDC33, CXCR1, CTNNA1, GYG2, NR0B2, GAPDH, IGFBP6, CHD3, CLIC1, FARSA, DPY19L2P2, BZW2, APPBP2, CENPC, ADAMTS2, BIRC2, CYLD, GABRP, SPAG7, PUF60, HFE, GPATCH3, ADH5,
ZYX, CMKLR1, GYPA, DICER1, GATA2, CACNA1I, ACSL5, GNPAT, EML3, KNOP1, RECK, DAXX, SPRED2, C11orf58, ANKRD36BP2, GFI1B, CLEC16A, CD164, RFC2, FKBP1A, TSEN2, TSPAN3, CSNK1A1, LDAH, CFLAR,
HSPH1, NET1, C3, UBE3C, CRISP3, BMP1, CDK1, ZSCAN12, CSN3, ITGB4, CALU, ZNF79, PRB1, PLPP1, ASPN, B4GALT7, PSMB10, CRY2, TRAPPC6A, ACKR1, CANT1, UBR5, AKTIP, ASB8, ARHGEF18,
HESX1, CTRB2, ASRGL1, PMAIP1, CBLB, EDNRA, AMOT, BRD3OS, GPX3, ARHGAP15, GPR161, DHRS2, PRUNE1, COL11A2, NR0B1, SNCA, CRK, ADAMTS7, ZNHIT6, DSC2, ZNF586, COL16A1, CAPNS1, COL10A1, ZPBP,
FOXO4, ACTN1, MACF1, DOCK6, DST, LRRC15, FIS1, PRR16, PDE4DIP, TMEM97, ARHGAP25, CSTF1, CD74, TFAP2A, RRP8, CLN3, HSPA1A, CNIH1, TFDP1, GULP1, SRC, GLRX, FAM135A, OBSL1, PQBP1,
GLDC, DCHS1, FN1, GSTA1, AMH, DNAJB4, INPP4B, HLA-DPA1, EVA1B, ANKRD12, ASAH1, DNPH1, BLNK, H2BC8, KXD1, TLE1, ZSCAN16, RPL39L, CD81, EZR, BLOC1S1, DKC1, BNC2, PTPRK, TLR4,
PIGF, EP300, RAB11B, ZNHIT2, SYNRG, DBR1, DSP, RTN2, ZNF783, AP1M2, CASP1, CBFA2T2, S100A4, SKIC8, BZW1, DCPH1, DYNC1LI2, ELK4, CDH17, ARFGEF1, CDC42EP1, PAK6, GABRR2, ANAPC5, HOXB8,
FERMT1, ADRA1A, COPB2, CHL1, ERG28
